procainamide-5663
Homo sapiens, Harmonizome dataset CMAP Signatures of Differentially Expressed Genes for Small Molecules

Set type: small molecule perturbation
Association: gene-small molecule associations by differential expression of gene following small molecule perturbation
Measurement: gene expression by microarray

Increased expression (100):
- ABO (ABO, alpha 1-3-N-acetylgalactosaminyltransferase and alpha 1-3-galactosyltransferase)
- AFF2 (ALF transcription elongation factor 2)
- APBA2 (amyloid beta precursor protein binding family A member 2)
- BCL2A1 (BCL2 related protein A1)
- BHMT2 (betaine--homocysteine S-methyltransferase 2)
- BMP8A (bone morphogenetic protein 8a)
- CAMK2B (calcium/calmodulin dependent protein kinase II beta)
- CATSPERZ (catsper channel auxiliary subunit zeta)
- CD48 (CD48 molecule)
- CEACAM1 (CEA cell adhesion molecule 1)
- CEP97 (centrosomal protein 97)
- CFAP69 (cilia and flagella associated protein 69)
- CNTNAP2 (contactin associated protein 2)
- CPED1 (cadherin like and PC-esterase domain containing 1)
- CXCR4 (C-X-C motif chemokine receptor 4)
- DNAJB12 (DnaJ heat shock protein family (Hsp40) member B12)
- DNMT3A (DNA methyltransferase 3 alpha)
- DUSP6 (dual specificity phosphatase 6)
- EFHC2 (EF-hand domain containing 2)
- EGF (epidermal growth factor)
- ESR1 (estrogen receptor 1)
- EXOSC2 (exosome component 2)
- FAM149B1 (family with sequence similarity 149 member B1)
- FBXW10B (F-box and WD repeat domain containing 10B)
- FCGR2C (Fc gamma receptor IIc (gene/pseudogene))
- FGFR1 (fibroblast growth factor receptor 1)
- FHIT (fragile histidine triad diadenosine triphosphatase)
- GAD2 (glutamate decarboxylase 2)
- GCNT4 (glucosaminyl (N-acetyl) transferase 4)
- GH1 (growth hormone 1)
- GPR153 (G protein-coupled receptor 153)
- HCLS1 (hematopoietic cell-specific Lyn substrate 1)
- HLA-DPA1 (major histocompatibility complex, class II, DP alpha 1)
- HLA-DRB6 (major histocompatibility complex, class II, DR beta 6 (pseudogene))
- ICAM1 (intercellular adhesion molecule 1)
- IDUA (alpha-L-iduronidase)
- IGFBP5 (insulin like growth factor binding protein 5)
- IL9 (interleukin 9)
- INPP5B (inositol polyphosphate-5-phosphatase B)
- ITGB2 (integrin subunit beta 2)
- KCNH2 (potassium voltage-gated channel subfamily H member 2)
- LILRA6 (leukocyte immunoglobulin like receptor A6)
- LINC00574 (long independently transcribed non-coding RNA 574)
- LOXL3 (lysyl oxidase like 3)
- LYL1 (LYL1 basic helix-loop-helix family member)
- MCAM (melanoma cell adhesion molecule)
- ME1 (malic enzyme 1)
- MMP3 (matrix metallopeptidase 3)
- NF1 (neurofibromin 1)
- NMT1 (N-myristoyltransferase 1)
- NOD1 (nucleotide binding oligomerization domain containing 1)
- P2RY1 (purinergic receptor P2Y1)
- PCDH7 (protocadherin 7)
- PCDHB17P (protocadherin beta 17 pseudogene)
- PCDHGA8 (protocadherin gamma subfamily A, 8)
- PDZD2 (PDZ domain containing 2)
- PHLPP2 (PH domain and leucine rich repeat protein phosphatase 2)
- PIK3R5 (phosphoinositide-3-kinase regulatory subunit 5)
- PLA2G5 (phospholipase A2 group V)
- PPP3R1 (protein phosphatase 3 regulatory subunit B, alpha)
- PPP4R4 (protein phosphatase 4 regulatory subunit 4)
- PRAMEF12 (PRAME family member 12)
- PRB1 (proline rich protein BstNI subfamily 1)
- PRB3 (proline rich protein BstNI subfamily 3)
- PXN (paxillin)
- RAI2 (retinoic acid induced 2)
- RHAG (Rh associated glycoprotein)
- S100A7 (S100 calcium binding protein A7)
- S100A8 (S100 calcium binding protein A8)
- SCN11A (sodium voltage-gated channel alpha subunit 11)
- SEMA3G (semaphorin 3G)
- SERPINE1 (serpin family E member 1)
- SGK2 (serum/glucocorticoid regulated kinase 2)
- SH3BP2 (SH3 domain binding protein 2)
- SIX3 (SIX homeobox 3)
- SLC17A7 (solute carrier family 17 member 7)
- SLC1A4 (solute carrier family 1 member 4)
- SLC67A1-AS (SLC67A1 antisense RNA)
- SMC1A (structural maintenance of chromosomes 1A)
- SNTA1 (syntrophin alpha 1)
- SPTBN1 (spectrin beta, non-erythrocytic 1)
- SSTR4 (somatostatin receptor 4)
- STOML1 (stomatin like 1)
- SV2C (synaptic vesicle glycoprotein 2C)
- TBL2 (transducin beta like 2)
- TCF7L1 (transcription factor 7 like 1)
- TCP10L3 (t-complex 10 like 3 (pseudogene))
- TEX15 (testis expressed 15, meiosis and synapsis associated)
- TLR4 (toll like receptor 4)
- TMEM242 (transmembrane protein 242)
- TMPRSS15 (transmembrane serine protease 15)
- TNFRSF9 (TNF receptor superfamily member 9)
- TNP2 (transition protein 2)
- TP53I11 (tumor protein p53 inducible protein 11)
- TRAV8-3 (T cell receptor alpha variable 8-3)
- TTLL4 (tubulin tyrosine ligase like 4)
- UBE2B (ubiquitin conjugating enzyme E2 B)
- VPS13A (vacuolar protein sorting 13 homolog A)
- WDR62 (WD repeat domain 62)
- ZMAT4 (zinc finger matrin-type 4)

Decreased expression (97):
- ACVR2B (activin A receptor type 2B)
- ADAM15 (ADAM metallopeptidase domain 15)
- ADGRE5 (adhesion G protein-coupled receptor E5)
- AGBL5 (AGBL carboxypeptidase 5)
- AMT (aminomethyltransferase)
- ARHGEF16 (Rho guanine nucleotide exchange factor 16)
- ARHGEF26 (Rho guanine nucleotide exchange factor 26)
- ARRB1 (arrestin beta 1)
- ATP8B2 (ATPase phospholipid transporting 8B2)
- BCAS1 (brain enriched myelin associated protein 1)
- BMP4 (bone morphogenetic protein 4)
- BSG (basigin (Ok blood group))
- BST2 (bone marrow stromal cell antigen 2)
- CALCOCO1 (calcium binding and coiled-coil domain 1)
- CCNO (cyclin O)
- CCT6B (chaperonin containing TCP1 subunit 6B)
- CD302 (CD302 molecule)
- COG4 (component of oligomeric golgi complex 4)
- CORT (cortistatin)
- CTDP1 (CTD phosphatase 1)
- CTSV (cathepsin V)
- CYP26A1 (cytochrome P450 family 26 subfamily A member 1)
- DGAT1 (diacylglycerol O-acyltransferase 1)
- DNAJA4 (DnaJ heat shock protein family (Hsp40) member A4)
- DRC8 (dynein regulatory complex subunit 8)
- DUSP2 (dual specificity phosphatase 2)
- FAAH (fatty acid amide hydrolase)
- FAM110B (family with sequence similarity 110 member B)
- FBXL15 (F-box and leucine rich repeat protein 15)
- FLT4 (fms related receptor tyrosine kinase 4)
- FSTL3 (follistatin like 3)
- GNL1 (G protein nucleolar 1)
- GTF2I (general transcription factor IIi)
- HOMER2 (homer scaffold protein 2)
- HOXD11 (homeobox D11)
- HS3ST3A1 (heparan sulfate-glucosamine 3-sulfotransferase 3A1)
- HTR1E (5-hydroxytryptamine receptor 1E)
- IFT54 (intraflagellar transport 54)
- INCENP (inner centromere protein)
- IRF2 (interferon regulatory factor 2)
- ITGA10 (integrin subunit alpha 10)
- JMJD4 (jumonji domain containing 4)
- KLF3 (KLF transcription factor 3)
- KRT8P12 (keratin 8 pseudogene 12)
- LINC00115 (long independently transcribed non-coding RNA 115)
- LOC100286895 (cell division cycle 27 homolog pseudogene)
- MAP3K1 (mitogen-activated protein kinase kinase kinase 1)
- MDM4 (MDM4 regulator of p53)
- METTL25B (methyltransferase like 25B)
- MGC12488
- MTHFD2L (methylenetetrahydrofolate dehydrogenase (NADP+ dependent) 2 like)
- MYL5 (myosin light chain 5)
- NIT1 (nitrilase 1)
- NKX3-2 (NK3 homeobox 2)
- NR1H3 (nuclear receptor subfamily 1 group H member 3)
- NTHL1 (nth like DNA glycosylase 1)
- NXPE3 (neurexophilin and PC-esterase domain family member 3)
- ODF2 (outer dense fiber of sperm tails 2)
- OTUD3 (OTU deubiquitinase 3)
- PARP12 (poly(ADP-ribose) polymerase family member 12)
- PCDHB3 (protocadherin beta 3)
- PDE6C (phosphodiesterase 6C)
- PGR (progesterone receptor)
- PITX2 (paired like homeodomain 2)
- PLA2G10 (phospholipase A2 group X)
- PLCXD1 (phosphatidylinositol specific phospholipase C X domain containing 1)
- PPP1R3C (protein phosphatase 1 regulatory subunit 3C)
- PRKX (protein kinase cAMP-dependent X-linked catalytic subunit)
- RAB3D (RAB3D, member RAS oncogene family)
- RCAN3 (regulator of calcineurin 3)
- RPGRIP1L (RPGRIP1 like)
- RPL13P5 (ribosomal protein L13 pseudogene 5)
- SH2D4A (SH2 domain containing 4A)
- SIL1 (SIL1 nucleotide exchange factor)
- SIRAL2 (SIR2 antiphage like 2)
- SIRT2 (sirtuin 2)
- SLC26A6 (solute carrier family 26 member 6)
- SLC9A1 (solute carrier family 9 member A1)
- SMPD2 (sphingomyelin phosphodiesterase 2)
- SPINK5 (serine peptidase inhibitor Kazal type 5)
- SPSB1 (splA/ryanodine receptor domain and SOCS box containing 1)
- TAOK1 (TAO kinase 1)
- TAP1 (transporter 1, ATP binding cassette subfamily B member)
- TESK1 (testis associated actin remodelling kinase 1)
- THYN1 (thymocyte nuclear protein 1)
- TIMM50 (translocase of inner mitochondrial membrane 50)
- TOP6BL (TOP6B like initiator of meiotic double strand breaks)
- TRPC4AP (transient receptor potential cation channel subfamily C member 4 associated protein)
- UNC119 (unc-119 lipid binding chaperone)
- VPS50 (VPS50 subunit of EARP/GARPII complex)
- VWA1 (von Willebrand factor A domain containing 1)
- ZKSCAN3 (zinc finger with KRAB and SCAN domains 3)
- ZNF250 (zinc finger protein 250)
- ZNF324 (zinc finger protein 324)
- ZNF606 (zinc finger protein 606)
- ZNF8 (zinc finger protein 8)
- ZSCAN26 (zinc finger and SCAN domain containing 26)
